SENP6
Homo sapiens, CM4AI KOLF21J CRISPRi Gene Perturbation Atlas, Harmonizome

Up-regulated genes (291):
ABCC2 ABCD3 ABHD16A ACOT1 ACOXL ADAM21 ADAMTSL3 ADAT3 AGBL4 AKAP6 ALDH3A1 ALOX5 AMHR2 ANGPT4 ANKFN1 ANKRD61 APEX2 APOBEC3H AQP3 ARK2N ARL11 ARRDC2 ATP12A ATP5MGL ATXN1L
B3GALT9 BANK1 BTNL9 C10orf105 C14orf93 C17orf107 C1orf167 C5 C5AR2 C6orf58 C6orf62 CABP4 CALY CCDC121 CCDC177 CCDC187 CCDC196 CCDC68 CCNA1 CCR9 CD160 CD69 CD7 CFAP95 CGAS
CHMP1B CHMP4B CHRNB2 CLDN22 CLEC4A CORO6 COX7B2 CR1 CRB1 CRB2 CSDC2 CSMD3 CTDSP1 CTSO CTXND2 CXCR5 CYB5D1 CYP11A1 CYP26B1 CYP2C18 CYP4X1 DAO DBH DBP DIPK1C
DISP1 DNAH2 DNAH3 DOK7 ECM1 EDN2 EGR2 EMP1 ENAH ENOX2 EPCIP EPHA5 EPHA8 ERMAP FAM151A FAM178B FAM180A FAM186A FAM209B FAM240A FAM240C FBXO47 FBXW12 FCN3 FGFR3
FIBIN FIMP1 FOXG1 FOXI3 FRMD6 FRRS1L FSD2 FZD9 GABBR2 GABRA1 GCKR GFY GHDC GLRA1 GLYATL1B GPR34 GRHL3 GRID2 GUF1 H1-6 H2BC10 HBEGF HDGFL3 HRH1 HTR2B
IFIH1 IFT122 IL18R1 IL1A IL32 IL9R INHBB ITGB3 ITIH2 ITIH5 ITK KATNAL1 KCNAB2 KCNH4 KCTD19 KLRF1 LINC02798 LITAFD LRRC38 LRRC45 LTBP2 LTC4S MAP3K11 MCHR1 MCM8
MLN MMP3 MOGAT3 MPP4 MPPED1 MPZ MRPS10 MYH3 MYT1L NAP1L5 NAT2 NDNF NGB NOTO NOXRED1 NUDT4 NWD1 OCA2 OGG1 OR10AG1 OR10G3 OR2A12 OR2A7 OXCT2 P2RX2
P2RY13 PABPC4L PANO1 PCDHA11 PCDHB15 PGLYRP1 PGM5 PIGZ PIK3C2G PKP1 PLA2G4A PLET1 PLGLB1 PNLDC1 POGLUT2 PON3 POPDC3 PRICKLE4 PRR22 PRSS51 PSD PSMC1 PTP4A1 RAB27B RASD2
RASSF6 RBIS RHBG RHOJ RNASE9 RORC RPAIN RSPH9 S100A2 SCGB2B2 SEMA3G SERPINA5 SERPINB4 SERPINE3 SF3B4 SH2D1B SH3GLB1 SHC4 SHD SHISAL2A SHROOM1 SIMC1 SLC26A8 SLC28A3 SLC2A4
SLC46A1 SLC47A1 SLC49A3 SLC4A7 SLC5A2 SLC5A5 SLC6A1 SLC6A13 SLC7A3 SNRNP35 SOWAHD SPATA17 SPDYE16 SPHK1 SPMIP9 SPON2 SUSD2 SYCP2 SYNPO TAFA2 TAMALIN TAS1R1 TBX5 TDRD10 TENT5A
TFR2 TGM1 THEM6 TMA7B TMEM169 TMEM191B TMEM45B TMPRSS11D TNFAIP3 TNFRSF13B TNFRSF13C TNFRSF18 TNFSF15 TRIM50 TRPA1 TRPM2 TSLIG3C TSPAN32 TTC17 TTLL10 UBA2 UFSP2 UNC5A UPK2 USP53
USP6 VSIG1 VSIG10L2 VTCN1 WDHD1 WNT4 YPEL4 ZC3H11C ZFP30 ZMYM3 ZMYND10 ZNF365 ZNF534 ZNF654 ZNF835 ZNF836
